Gene list: RARG knockdown 96h HEPG2
Species: Homo sapiens
Database: Enrichr library L1000 Kinase and GPCR Perturbations
Set type: genes differentially expressed after knockdown, knockout, mutation or overexpression of the named gene
Resource: https://clue.io/

Up-regulated or higher (300):
CHAD, LY6G5C, HSPB1, THEM6, SEMA4F, KIF17, MS4A4A, ETS1, GTF3C1, KLHL35, CES1P1, ZNF787, MAU2, PRPH2, BCL3, GRM2, USP29, TACR3, HCRTR1, SCARB1, BTBD18, FKBP6, CD209, ATP4A, POLH,
SRSF11, H3-4, ADGRV1, ALX4, MYH11, MVK, UCN, SLC1A7, L3MBTL1, ANGEL1, NKRF, CCZ1, PSMB9, PRMT2IP, CES3, MSI1, SLC6A15, RAD21, SLC29A1, HPGDS, PMS2P4, NOL10, GFRA4, DDR1-DT, EPS8L3,
HOXA6, TIMM44, SEMA3F, COL3A1, PTGIR, RPRM, NGLY1, KRT35, SLC25A22, TEC, SYF2, OR7E19P, MUC6, OR11A1, ZNF345, HDAC6, PHIP, OR10H3, RPS14, CDC34, BNC1, DDX41, SPAG11A, PYGL, TMEM63A,
NAALAD2, IFNA21, FN3K, UBE2L6, RALYL, ZNF175, IL1RAPL2, GGCX, DRD5, CDK10, FAM204A, ZIM2, ZIC4, MLLT1, TBC1D22A, KHDRBS2, CREG1, ATP8B3, CA5A, APBB2, LOC100093698, FPR3, FABP5, ARHGEF26, MEGF8,
TP53I11, PRPS1, MOCS1, ACKR5, SIX6, NPIPB3, VGF, SAFB, RPS6KA6, USH2A, MLXIPL, ZNF667, TAS2R3, RUNDC3A, SEZ6L, TAC1, NPRL3, SCN10A, ARMCX4, MST1, CD1D, DCAF4, KRT75, NPFF, VEGFA,
SEC31B, LYRM9, LLPH, PPP5C, PLIN1, RNF126, SOCS7, P2RX2, CRHR1, RALGAPA1, BMP10, MAPK11, PHACTR1, ACVRL1, CORT, CACNA1G, SLC1A6, PRICKLE3, FBXW4P1, LZTS1, CDKL3, SOX3, GAS8-AS1, PPP2R2B, MRPL41,
MPST, EPB41L4A, HMGB3, CYP2C18, ZNF287, CIB2, TUT1, SLC5A4, OBP2A, SYMPK, GPR137, HMGN5, RASGRP2, STXBP1, FZD10, MGAT3, GNG10, DOC2A, TXNL4B, C8ORF60, LOC100505870, FZD3, H2AC4, CBLB, NXPH4,
COMP, ZFR, PRKD2, SCARF1, TPP1, SLC6A5, GAP43, PDC, SFRP5, GLI2, CTAG2, GRTP1, IGSF9B, RPS16, OR10J1, YY1, ASIC3, CAPN5, FLRT1, GUCY2D, ZNF549, LRRTM2, CROCCP3, RAB6B, LPIN1,
SARDH, CLCN7, ZNF343, COL4A2, CA3, NISCH, FSCN2, CCL16, ENTPD2, ARSF, DNAJC4, RWDD1, EEF1B2, LRRC61, ZNF281, GUCY1A2, TREM2, OR1E1, DDX28, ZNF711, H3C8, WRNIP1, EDA, CD200, HCG9,
OSGIN1, CFHR2, ONECUT1, KRTAP2-4, TBCD, ZNF821, HIVEP3, P2RX3, IL25, HTR4, SLC7A4, NPR2, NCR2, BRWD1, FAM8A1, E2F5, GPR12, ITGAX, GDAP1L1, PCDHGA1, MEG3, GUCY2F, KCTD3, SLC8A2, OR2C1,
LENEP, OR2S2, C2orf72, CBX8, KANK3, SLC4A3, ZFR2, RRP8, PSME3IP1, CAMK4, NADSYN1, PCDHGA8, ZNF446, NCR1, SND1, KRT5, AGRP, GRIK3, EML2, MILR1, RGS6, RIC3, UCP1, DDN, ZNF749,
DGCR6L, KIF26B, NGFR, ME1, ADAM5, TEX13A, CREB1, ANP32CP, PCNX2, IBA57, LANCL1, MYCNOS, AGAP2, COL4A4, BICRA, VARS1, MCAM, PDHA1, PICK1, CGREF1, FFAR3, KIAA1654, SLC6A2, AAK1, DHX34

Down-regulated or lower (300):
IPO8, GSG1, MINK1, NPY5R, GPN3, TMEM230, CT62, RNF114, CLCC1, SH3TC2, ASB8, BORCS6, CDH15, GPRC5B, RAB7A, BACH1, S100A5, DDX43, MTCL1, RASSF8, ZNF189, STRN3, RPS3, LYPLA2P1, GPR31,
STK3, KRT33B, ACTR1A, PRDX6, DCLRE1C, EGOT, TPM4, METTL18, MCTS1, WDFY3, MFN1, XBP1, REST, MAP4, ASPH, SLC22A2, ZNF7, LPCAT3, ZC3H13, KIN, MAPK1IP1L, HDAC3, CPS1-IT1, ZFYVE16, MED7,
NEU2, SSH3, ADAM12, PGR, YWHAZ, GDF15, ASH1L, SMARCC1, DRD4, ANKS1A, AURKAIP1, ADPRM, GBA1LP, STMN1, TPT1, INO80B, BCAS2, NUMB, ALS2CL, HSPA8, FAM149A, DHTKD1, CEP63, PVR, ARHGAP45,
RNF141, LAMTOR5, NCS1, FOXP3, ATRN, TRDMT1, KCTD9, IL23A, LYPLA2, NCOA1, SVIL, PSMB6, HLA-DQB2, MUC5B, NDEL1, FAM32A, CA5B, PRPF39, CUBN, TLE6, BCL2L14, HIPK3, VCP, NDUFA1, SRSF2,
RPL32, PYCR1, NACC2, RPN1, CIAPIN1, RIN1, KDM4D, PANK2, COA1, SLC38A12, SDHB, ERC2-IT1, ABHD5, MAP4K2, CDK20, PRDM16, ZNF384, SLC16A4, NUP210, UCHL5, RTN4, RPS25, PPP3CB, FBXL2, MYL6,
VPS9D1, WDR77, LMO7, PPIC, HOXB3, ABCF2, MANBA, YIF1B, CRYBA4, TGM3, HIF1A, SOCS3, CNGB3, S100A6, MNX1, KDM4C, SIX5, LILRA3, CNPY2, LMO1, FAM53C, LYZL6, PSMC1, RECQL4, CBARP,
RAB22A, RRAGA, ATP6V0D1, JMJD7, S100A13, TMEM50A, NKIRAS2, NUP107, PCMT1, PRELID3A, NTSR1, CLPB, ARHGAP26, MRPL20, POMT2, AZGP1P1, INTS5, PTPRS, NKX6-1, LIMK1, RCN3, TRAPPC14, AP2M1, THOC7, MAP2K6,
EIF4A1, PRKAR2A, PALS1, OR7E156P, SHLD2, THBS1, OTUD7B, DIS3, HYI, TBC1D15, EXOG, DIO2, NDP, CHMP2B, H2BC3, RPL9, NUDT18, MSRB1, SAGE1, IDH1, PTPN18, SEPTIN8, FOXJ3, GPR107, LACTB2,
CWF19L1, C3orf36, HECA, RASA3, ATXN2L, TPI1, HSPG2, SEMA6B, FUT8, GDAP2, MUC8, C6orf47, SLCO2A1, ZNHIT1, ZNF143, M6PR, FAM124B, OXSM, TBX4, TRMO, NAA80, RFC2, HOXD9, DLL3, ANXA7,
COLGALT1, DLG1, SACK1E, TESK2, C13ORF41, CHAF1B, GMEB1, PLD1, CETP, ALKBH4, PRPF18, DCTN2, TOR3A, RPS24, NMRK1, STXBP5L, VPS26C, ATP13A2, TMEM208, EPB41L2, TREX1, SLC9D1, FKTN, HMHB1, ATP6V1D,
MFAP1, TLCD3A, SLC22A6, SLC25A14, CSTF1, FNDC3B, TUSC2, NDUFA13, NF2, RCC1, NEDD4L, SIAH2, TSLIG3A, ABI1, POFUT2, ATG5, CCND3, NCBP2, VAT1, NPPB, MMP24, MICU1, CSF3, LINC01711, SLC24A1,
COPS7A, BMPR2, SLC22A8, CLBA1, ACBD3, CLTA, RAB23, SYNGR3, GPR135, TAOK1, USP46, WASHC4, DNAJC16, CENPS, PLIN3, ACSL6, ATP13A3, RPS2, RPL7A, KSR1, NDRG3, AKAP4, CD5L, NNMT, ATAD3A
